A549 AVAGACESTAT 10UM 24H
Homo sapiens, Enrichr library Sciplex Drug Perturbation Signatures 2025

Set type: genes differentially expressed after treatment with a drug or compound
Resource: https://jaspar.elixir.no/

Up-regulated or higher (500):
ABCC2, ABCC4, ABCF2, ABCG2, ABHD15, ABL1, ACBD6, ACTN1, ACTN4, ACTR3, ADCY9, ADH5, AFF4, AFG2A, AFTPH, AGR2, AKR1B10, AKR1C1, AKR1C2, AKR1C3, ALDH1A1, ALDH3A1, ALDH7A1, ANKRD11, ANLN,
ANO6, ANXA1, AP2S1, AP5M1, ARF1, ARHGAP1, ARHGAP21, ARHGDIA, ARHGEF26, ARID1B, ARIH2, ARPC3, ARPC5L, ASAP1, ASB9, ASCC3, ASPH, ASPM, ATP2A2, ATP2B1, ATP8B1, ATRAID, ATRX, ATXN2, ATXN7L1,
BAG3, BAZ1B, BAZ2A, BICRAL, BMAL2, BMS1, BRCA1, BSG, C1QBP, C5, CACNA2D1, CADM2, CALM2, CALU, CAMK2D, CAMKMT, CANX, CAPRIN1, CATSPERB, CAVIN1, CBX3, CBX5, CCAR1, CCDC150, CCND3,
CCT4, CCT6A, CDC123, CDK6, CDKAL1, CDR2, CEACAM6, CEP350, CFAP44, CFDP1, CHD9, CIP2A, CLASP1, CLEC16A, CLTC, CNOT1, COL4A4, COL5A2, COMMD10, COMMD4, COPB1, COX6B1, COX8A, COXFA4, CPLX2,
CTNNA3, CTPS2, CUL1, CWC25, DBF4B, DDB2, DDX24, DDX52, DENR, DGKG, DHCR24, DIP2C, DLG1, DLG5, DNAJC10, DPP9, DRG2, DSCAM, DST, DTNB, DTYMK, DYNC1H1, DYNC1LI2, DYNC2H1, E2F6,
EBF1, EDF1, EFNA5, EHBP1, EIF2AK1, EIF2AK4, EIF3M, EIF4G1, ELOB, EMSY, ENO1, ENTPD6, ERBIN, ERC1, ERCC6L2, EREG, EZH2, FAABTP, FADS2, FAM168B, FAM20B, FANCA, FANCB, FANCC, FAR1,
FARS2, FBXO28, FBXW8, FDPS, FGD4, FHOD1, FIGN, FKBP15, FLNA, FLNB, FOXA1, FTH1, FTL, G6PC3, GAPDH, GARRE1, GCLC, GCLM, GLIS3, GLYAT, GNPDA1, GOLIM4, GOLM1, GPATCH2, GPC1,
GPC6, GPR135, GPR39, GPS2, GPX2, GRB2, GSR, GSTP1, H3-3B, HDAC4, HEATR1, HELB, HELZ, HNRNPUL1, HSP90AA1, IGF2BP1, IGF2BP3, IL13RA1, ILF3, INTS6, IQSEC2, ITGAV, ITPR3, KIAA1958, KIF11,
KPNA6, KPNB1, KRT81, LAMB1, LBR, LDAH, LDHA, LDHB, LONP1, LPIN1, LRIF1, LRP1B, LRP6, LRP8, LRRC23, MAML2, MAML3, MAP1B, MCM7, MCTS1, MED13L, MEGF9, MEIS2, MELK, MGME1,
MGST1, MIPOL1, MKI67, MKNK1, MLEC, MLLT10, MRPL20, MRPL41, MRPS25, MRTFB, MTCL2, MTMR3, MUC5AC, MUSK, MYBBP1A, MYH9, MYO1B, MYO5C, MYOF, MYRF, NAP1L1, NCAPD2, NDC1, NDUFAF6, NDUFS6,
NHLRC2, NIPSNAP1, NOL4L, NONO, NQO1, NR2C1, NR2F2, NR5A2, NRF1, NSRP1, NUCKS1, NUP107, NUP62, NUSAP1, OGDH, OLA1, ORC3, ORC5, OSBPL10, OSBPL1A, OSBPL9, OSMR, PA2G4, PABPC1, PALLD,
PAPOLG, PARM1, PCBP2, PCDHB16, PCGF6, PCLAF, PCNX2, PDE10A, PDE3A, PDIA6, PEPD, PFDN1, PFN1, PHACTR4, PHC3, PHF14, PHGDH, PHRF1, PIKFYVE, PIN4, PIP4K2B, PITX1, PKM, PKN1, PKP4,
PLCH1, PLD5, PLEC, PLEKHA7, PNKD, PNN, POLA1, POLK, POLR2A, POLR2L, POTEF, PPARG, PPM1H, PPP1CC, PPP1R12A, PPP2R5E, PPRC1, PRDX5, PRKDC, PRKRIP1, PRPF40A, PRR11, PRRC2C, PRSS23, PRXL2A,
PSMA7, PSMD1, PSME3IP1, PTGES2, PTGES3, PTPRM, PTRH2, PUM3, PUS7, PYGB, RAB10, RAB2A, RACK1, RAD21, RBBP6, RBL1, RBM15, RBM39, RBM47, RFX7, RHOBTB1, RHOC, RNF19A, RNF24, RNPEPL1,
RPL15, RPL31, RPL32, RPL4, RPL9, RPLP0, RPLP1, RPLP2, RPS2, RPS23, RPS3, RPS7, RPS8, RREB1, RRP1B, RRP7A, RSPO3, RSRC1, RTN3, S100A6, SAMD4B, SANBR, SCAMP3, SCLT1, SCN9A,
SDF2, SELENOI, SEPTIN9, SESN3, SET, SH3RF2, SHCBP1, SIL1, SIPA1L3, SKAP2, SKP1, SLC2A1, SLC2A6, SLC35B4, SLC35D4, SLC3A2, SLC47A1, SLC7A11, SLC7A5, SLIRP, SMAP1, SMARCA4, SMC4, SMCHD1, SMU1,
SMURF2, SNF8, SNX13, SNX27, SPATS2, SPATS2L, SPTBN4, SQLE, SRBD1, SRC, SRFBP1, SRGAP2, SRRM2, SSH2, SSR1, ST3GAL1, STIM2, STIP1, STX16, SUMF2, SWAP70, SYCP2L, SYNE1, SYNRG, TAC4,
TACC1, TAF12, TALDO1, TANGO6, TBC1D1, TBC1D31, TCEA1, TENM3, TFF1, TGFB1, TGFBR3, TIMM50, TKT, TLK1, TMA16, TMED3, TMEM120B, TMEM131, TMEM245, TMEM33, TMEM65, TMPO, TMSB10, TMTC2, TNKS2,
TOP2A, TOP6BL, TPI1, TPT1, TRIO, TSPAN4, TTC39B, TUBB, UBE2O, UBQLN1, UBR2, UBR5, UCHL1, UIMC1, UNC13B, USP47, USP5, USP9X, UTP20, VEZT, VIM, VKORC1, VKORC1L1, VPS72, WDFY1,
WDPCP, WDR20, WDR45B, WDR72, WNT7B, WWC2, XPO5, YAF2, YEATS2, YIF1B, YWHAB, ZC3H3, ZFAND5, ZFHX3, ZFP36L1, ZFR, ZMYND8, ZNF148, ZNF217, ZNF367, ZNF507, ZNF592, ZNFX1, ZRANB3, ZYG11B

Down-regulated or lower (499):
CSDE1, SFTPA2, TNRC18, USP36, LLGL2, ITGA3, VPS54, RSF1, DYRK1A, GPATCH8, RHPN2, SESTD1, KTN1, TRAF3, CLDN2, KIF13A, UBE2B, NR1D2, USP3, ZBTB20, PPP6R2, THSD7A, CD46, SLC23A1, PRKACB,
NEDD9, COQ10B, CEP170, XIAP, NCKAP5, CAPZB, WWOX, PSPH, CSNK2A2, GDI2, FOSL1, MYO6, STX5, SEC63, ITCH, DNAJC3, HDAC8, BBX, SNX6, ZBTB7A, AHI1, KLHL42, TRAP1, CYP24A1, ABCC3,
CELF1, TM4SF1, GNB5, EGLN1, HIF1A, CACNA1D, CLNS1A, FGA, MYADM, TLK2, BRD4, MKLN1, CNNM1, UBE2D3, RABAC1, SNX1, NFAT5, S100A10, PLOD2, SQSTM1, PPP4R1, ZBTB38, SUPT16H, NINL, ANKRD26,
IST1, STAT3, ICE2, HNRNPC, TNPO2, SCFD1, NR2C2, ZMYM2, KIAA0232, AQR, KDM6A, METTL16, UBE2D2, TCF12, PTGR1, AKT3, ASH2L, RIN2, AKR1A1, PROC, ABHD12, KIF2A, UBR1, PPP6R3, LRPPRC,
CYB5B, SPTBN1, EIF4B, WASL, LRMDA, TNFRSF10B, CLU, ARHGAP5, MPP3, SLC39A14, CBFA2T2, PON2, POC1B, ANKIB1, SMYD2, TJP1, BMPR1B, DESI2, PDE8A, NEDD4, BABAM2, EPAS1, TTC7A, EPHX1, TMBIM6,
ETNK1, ST6GAL2, SND1, RPL13A, UBR4, MTDH, RARRES1, RTN4, AKAP9, RBM25, SEZ6L2, VGLL4, DIS3L, ETFB, JPT1, TNS3, PTK2, VWA8, ATP1B1, ROBO1, RPL10A, SERINC5, LPCAT3, P3H4, TSPAN14,
PDE7B, NEBL, CRK, PIK3CB, MED13, HP1BP3, WDR37, MAP2K1, PTPRK, TAX1BP1, PAQR5, RAP1GDS1, BAZ1A, GABRB3, SLC9A7, ATE1, HERC4, NLN, POFUT3, PPP1R9A, SEL1L3, UBE3A, CNKSR3, EIF5B, PTMS,
ANKS1A, UBE2R2, ANXA2, RNF13, NSD1, NAP1L4, SPIDR, TTC28, MAP3K21, ZBTB4, BCAS3, WWTR1, MAP3K14, BNIP2, CAPZA2, JMJD1C, NOL10, RNFT2, UTRN, LDLRAD3, FHL2, SOS1, IRS1, WDR1, MYDGF,
PCDH9, SNTB2, KYNU, VDAC2, PCSK5, PTCD3, PLOD1, SRSF4, RAP1B, KLHDC10, SKIL, ZNRF3, DNAJC2, TMOD3, CMTM8, GTF3C2, KANSL2, ASH1L, CLIP2, PMEPA1, ARHGAP26, SHANK2, LMTK2, SMAD2, TRAPPC10,
EXOC6, CTSD, CEP290, XRCC6, N4BP2L2, RPS16, TANC1, PARN, FOXK1, CHCHD3, CUEDC1, GNAQ, B4GALT5, ARF4, TM9SF3, LDLR, HM13, AGAP1, TM9SF4, RPSA, PPFIBP1, MRTFA, SPPL2A, TACC2, ATP1A4,
SERPINE1, DSTN, PDXDC1, KIF13B, MYO10, NSD2, KIF3B, GPCPD1, COL4A3, LOC102724023, NCOA7, FNDC3B, ZZZ3, EML4, PDE4D, DNAAF9, VPS35L, THSD4, ZKSCAN1, TNPO1, NCOR1, GRAMD1B, SLC2A3, RPS19, ARID1A,
PLPP1, TFPI, PTPRA, FCGBP, ELL2, CP, LITAF, DNMT3A, HSPA9, UBE2K, LUC7L, LRBA, RBMX, KIF1B, TAOK3, ITGB4, CUX1, MAP4K5, EIF3A, NCOA2, NUDCD3, NRCAM, ZFAND3, PPP4R3A, ELF2,
CDK7, CCSER2, NEO1, LPGAT1, SLC16A4, SLC30A6, RERE, NGLY1, KLHL24, FN1, SMYD3, BMP6, NF1, MAP3K9, SEMA3C, PARD3, GPRIN3, CTNNA1, MAPKAP1, KHDC4, GLS2, DDAH1, EPRS1, CSNK1D, CDC42BPA,
TRIM37, PPP3CB, NCOA6, BPTF, TTC19, CDK12, TULP4, SLC49A4, VEZF1, RASAL2, ASCC1, PTPRJ, COL4A5, KANK1, ERRFI1, MACROD2, BMPR2, SPAG9, H2AZ2, NTN4, FTO, TCF25, BAIAP2L1, QSER1, OPHN1,
HMGCS1, KLF3, TBC1D8, PRKD3, STYXL1, USP34, PFKFB3, CMIP, RPS9, KSR1, KMT2E, ZNF532, STT3B, UBXN2A, SCAI, GTPBP4, DENND1A, ATXN1, STK24, BMERB1, FBXO17, ACBD3, ZFAND6, TPM4, NRG1,
PIGU, RALGAPB, FAF1, NHS, TGFBR2, MUC5B, GRAMD1A, NCOA3, SERPINA2, MAP3K20, PPP1R21, KDM2A, PAN3, PTP4A1, SH2D4A, GLYR1, CD151, PSME4, FAF2, HEXA, GLE1, ANK3, IFT74, PDE7A, HDAC2,
KDM5A, PATJ, PGM2L1, LTBR, APP, GPRC5A, SRSF10, EIF2S2, PLCB1, DUSP16, LAMA5, YWHAE, MCU, MSI2, GLCE, CYFIP1, SLC25A37, VCL, PTBP3, TNRC6B, RAI14, IGSF1, MAN2C1, SLC12A2, MYO1E,
DENND4C, SMOC1, YIPF4, CDK13, DHRS3, ZCCHC7, RC3H1, UHRF2, KCNT2, CELSR1, ABTB3, MLXIP, CTSL, SLC41A2, GIPC1, HIP1, CASK, SOX9, PDIA3, XPR1, GNE, AOPEP, PLS1, TANC2, SYT1,
LMNA, ARHGEF3, CNNM2, SLC35E1, ELOVL6, CA12, ABI2, ACACA, PDE4B, TRPM7, MTA3, CLPTM1, C2CD5, DENND5B, MGLL, CXADR, ARMH3, HSPG2, ATF4, MAPK6, MPRIP, TTC17, DOCK5, GSE1, RABGAP1L,
LPP, VMP1, LRP11, ITGB5, ANKRD17, ARHGAP24, ANKRD44, PBX1, RAB31, ARHGEF28, CLASRP, HDGF, ASXL1, TBCE, SYAP1, TAOK1, ZNF346, CSTPP1, CNPY2, PSD3, LSM14A, ACSS2, HOOK3, GOLGB1
